Organism: Homo sapiens
Source: Harmonizome dataset CM4AI KOLF21J CRISPRi Gene Perturbation Atlas
Set type: gene perturbation
Association: gene-gene perturbation associations by differential expression of gene A following perturbation of gene B
Measurement: gene expression by RNA-seq

Increased expression (293):
KCTD21, TEX101, ANXA13, C10orf67, SCIN, CLPSL1, GPR162, RHOJ, BATF, CLRN1, FSHR, LNX1, NHLH1, ZNF396, LRRC56, PNPLA1, IAPP, ADAP1, TTPA, SYT5, SMIM22, SMIM47, SDR42E1, GYS2, PLXNA4,
TMEM272, EBF4, GLIPR1, NDST4, PCDHB9, HES3, NDRG1, ADTRP, C7orf78, AMTN, SLC46A3, RXFP1, LRRD1, CDH5, JOSD2, CFAP74, TNFRSF13B, AGTR1, ENPP6, GIP, SLC26A4, MYBPHL, PDZD9, GPR20, TAL2,
RGL4, SFTPB, SFTPD, GSG1, GNAT1, DGAT2L6, PRODH, C1orf141, TMEM71, FAM229A, FABP12, GPR21, PBOV1, SH2D6, DUSP10, UCP1, AIFM3, PAX6, SYCP3, ARHGAP30, CSMD3, FETUB, NOL3, LRG1, ASB17,
SLC30A2, ACVRL1, OR9H1, AJM1, NSG2, ELFN2, PLG, DDC, OTOF, KY, YIPF7, GPR35, VN1R1, POM121L2, C20orf202, TRIM31, ALKAL1, ELOA2, SPMAP2L, LY6S, CIMIP7, LOC107985101, IFT70B, LOC122526780, H3C13,
SERTM2, MINDY4B, ARMH2, CATSPERQ, MEIOSIN, ATP5MGL, TRIM38, BDKRB2, SLC9A3, RNF113B, ZIC4, CXCL14, CKM, CALCA, IRF5, SVEP1, PRB2, REG4, PCDHA6, IZUMO1, MICAL2, CCDC121, PIWIL1, TSPAN8, PCP4L1,
UGT2B4, MAPK7, HTR3B, PARVG, WNT9B, GDF6, LRRC73, PTH, ALG10B, CNTFR, S100G, HBA2, ANKRD33, AQP8, AQP6, CRYBB3, CLRN2, ANKRD65, CDHR5, KLF9, F2RL2, KCNF1, CD53, CBX4, MAB21L1,
KLHL6, TNN, RSAD2, INHA, IER5L, BOLL, ZMYND10, RORC, SERPIND1, TBPL2, CCDC88B, PYHIN1, APOH, KCNK3, PLSCR2, CCDC27, EMP1, AKR7A3, GSC2, GPR149, SERPINB4, ADAM18, PLA2G5, TTC29, SMPD1,
TEX29, ZPBP, SNAP91, LY6G6C, GPR61, INSM1, SIGLEC15, TBXA2R, DRD1, MUC19, KLK14, DCDC2B, NTF4, KLK7, KLK5, MUC7, SLCO2B1, BSPH1, ACSBG2, SLC36A3, ADAM21, GMNC, TECTB, PRSS21, IDI2,
CTAG2, KCNK15, CYGB, ADAMTS18, ISLR2, WNK4, IRX1, GPR17, NRGN, ICAM1, NLRP3, FOXG1, FXYD2, CHRNA10, ANGPTL3, SLC7A4, CYP2C19, LCP2, SLC51B, GNRHR, NT5E, LY6G5C, TAS2R10, AVP, MYO1A,
ANGPTL5, NMUR1, MPP4, NLRP6, FAM110D, CHRNB2, HMX3, THSD1, DCAF13, FBN3, SYTL1, PARN, FECH, BUB1B-PAK6, PLAT, ITSN2, ERI1, SLC16A10, USP36, SLC35E1, TMEM171, TMEM229B, EFHB, MYOT, CCDC7,
DDX56, FEM1A, PAPLN, GHITM, ICA1L, SEMA3D, PRPH2, CD70, HORMAD2, COQ4, RERE, LEFTY2, TPM3, AK6, LRMDA, RAMP3, PTPRT, TRNAU1AP, TACC1, ENHO, WIPF3, TOPBP1, PKP2, SLC25A42, COLGALT1,
DDX49, COX6C, FIBP, FAM111A, ITFG2, TRIM28, ANAPC15, BBLN, NEK6, GALNT7, DYNLRB1, GRIA1, CHMP4B, GPN1, EBAG9, PHLDA3, RMP24, ZZZ3

Decreased expression (133):
- CFAP410 (cilia and flagella associated protein 410)
- CCM2L (CCM2 like scaffold protein)
- PRH1-TAS2R14 (PRH1-TAS2R14 readthrough)
- C5orf58 (chromosome 5 open reading frame 58)
- GHDC (GH3 domain containing)
- ZFAND2A (zinc finger AN1-type containing 2A)
- RASSF5 (Ras association domain family member 5)
- SLC14A1 (solute carrier family 14 member 1 (Kidd blood group))
- OPRK1 (opioid receptor kappa 1)
- PYDC1 (pyrin domain containing 1)
- SLC4A9 (solute carrier family 4 member 9)
- IL18BP (interleukin 18 binding protein)
- C6orf163 (chromosome 6 open reading frame 163)
- SEMG1 (semenogelin 1)
- SEMA5A (semaphorin 5A)
- FNDC5 (fibronectin type III domain containing 5)
- CALD1 (caldesmon 1)
- CSNK2A2 (casein kinase 2 alpha 2)
- SCTR (secretin receptor)
- ABCA1 (ATP binding cassette subfamily A member 1)
- ANGPTL4 (angiopoietin like 4)
- MROH6 (maestro heat like repeat family member 6)
- WDR5B (WD repeat domain 5B)
- CA7 (carbonic anhydrase 7)
- EBF1 (EBF transcription factor 1)
- PTGFR (prostaglandin F receptor)
- NOTO (notochord homeobox)
- IL11RA (interleukin 11 receptor subunit alpha)
- COX7A1 (cytochrome c oxidase subunit 7A1)
- GP6 (glycoprotein VI platelet)
- H2BC8 (H2B clustered histone 8)
- SLC2A7 (solute carrier family 2 member 7)
- DUSP4 (dual specificity phosphatase 4)
- RAG2 (recombination activating 2)
- CD27 (CD27 molecule)
- FLACC1 (flagellum associated containing coiled-coil domains 1)
- ZNF410 (zinc finger protein 410)
- RRP8 (ribosomal RNA processing 8)
- RNF227 (ring finger protein 227)
- APBB1 (amyloid beta precursor protein binding family B member 1)
- TMEM130 (transmembrane protein 130)
- CRLF2 (cytokine receptor like factor 2)
- TNFRSF19 (TNF receptor superfamily member 19)
- S1PR5 (sphingosine-1-phosphate receptor 5)
- BHLHA9 (basic helix-loop-helix family member a9)
- SLC31A2 (solute carrier family 31 member 2)
- BST2 (bone marrow stromal cell antigen 2)
- TRAPPC14 (trafficking protein particle complex subunit 14)
- RHOQ (ras homolog family member Q)
- ZC3H12B (zinc finger CCCH-type containing 12B)
- BDH2 (3-hydroxybutyrate dehydrogenase 2)
- TMEM260 (transmembrane protein 260)
- IFT46 (intraflagellar transport 46)
- PLXND1 (plexin D1)
- PCDH10 (protocadherin 10)
- XPNPEP1 (X-prolyl aminopeptidase 1)
- SPATA16 (spermatogenesis associated 16)
- ACTN1 (actinin alpha 1)
- PEX6 (peroxisomal biogenesis factor 6)
- EIF3H (eukaryotic translation initiation factor 3 subunit H)
- CDK14 (cyclin dependent kinase 14)
- CDC16 (cell division cycle 16)
- CYREN (cell cycle regulator of NHEJ)
- HAS2 (hyaluronan synthase 2)
- MYCBPAP (MYCBP associated protein)
- ZNF763 (zinc finger protein 763)
- MLXIP (MLX interacting protein)
- ZNF382 (zinc finger protein 382)
- SLC16A8 (solute carrier family 16 member 8)
- B3GLCT (beta 3-glucosyltransferase)
- RIMS2 (regulating synaptic membrane exocytosis 2)
- SEL1L3 (SEL1L family member 3)
- GUCY2C (guanylate cyclase 2C)
- TCEAL3 (transcription elongation factor A like 3)
- GPC5 (glypican 5)
- FBXL4 (F-box and leucine rich repeat protein 4)
- PC (pyruvate carboxylase)
- KLHL3 (kelch like family member 3)
- DHX29 (DExH-box helicase 29)
- KIAA0825 (KIAA0825)
- PCNX1 (pecanex 1)
- SLC26A8 (solute carrier family 26 member 8)
- CCNB1IP1 (cyclin B1 interacting protein 1)
- NAALADL1 (N-acetylated alpha-linked acidic dipeptidase like 1)
- ARMC5 (armadillo repeat containing 5)
- ZNF415 (zinc finger protein 415)
- TRPM7 (transient receptor potential cation channel subfamily M member 7)
- P2RY12 (purinergic receptor P2Y12)
- ANKRD18A (ankyrin repeat domain 18A)
- C8orf88 (chromosome 8 open reading frame 88)
- CAMTA2 (calmodulin binding transcription activator 2)
- CACNA1H (calcium voltage-gated channel subunit alpha1 H)
- ZNF747 (zinc finger protein 747)
- RBMX (RNA binding motif protein X-linked)
- EEF1B2 (eukaryotic translation elongation factor 1 beta 2)
- N4BP3 (NEDD4 binding protein 3)
- SPINDOC (spindlin interactor and repressor of chromatin binding)
- ALKBH1 (alkB homolog 1, histone H2A dioxygenase)
- BFSP1 (beaded filament structural protein 1)
- ACTR1A (actin related protein 1A)
- DDHD2 (DDHD domain containing 2)
- CENPP (centromere protein P)
- UHRF1 (ubiquitin like with PHD and ring finger domains 1)
- RUFY1 (RUN and FYVE domain containing 1)
- SEPTIN5 (septin 5)
- AP1B1 (adaptor related protein complex 1 subunit beta 1)
- RCHY1 (ring finger and CHY zinc finger domain containing 1)
- MELK (maternal embryonic leucine zipper kinase)
- RPS26 (ribosomal protein S26)
- COP1 (COP1 E3 ubiquitin ligase)
- GORAB (golgin, RAB6 interacting)
- ATP6V0A1 (ATPase H+ transporting V0 subunit a1)
- ATP7B (ATPase copper transporting beta)
- ZKSCAN7 (zinc finger with KRAB and SCAN domains 7)
- NDUFB4 (NADH:ubiquinone oxidoreductase subunit B4)
- WDR19 (WD repeat domain 19)
- TLCD4 (TLC domain containing 4)
- MAU2 (MAU2 sister chromatid cohesion factor)
- DHX33 (DEAH-box helicase 33)
- SGPP1 (sphingosine-1-phosphate phosphatase 1)
- ERVH48-1 (endogenous retrovirus group 48 member 1, envelope)
- ADCYAP1R1 (ADCYAP receptor type I)
- PEX3 (peroxisomal biogenesis factor 3)
- GYG1 (glycogenin 1)
- HS1BP3 (HCLS1 binding protein 3)
- CIDEB (cell death inducing DFFA like effector b)
- STAMBP (STAM binding protein)
- TYK2 (tyrosine kinase 2)
- INO80C (INO80 complex subunit C)
- ZNF652 (zinc finger protein 652)
- SLC7A5 (solute carrier family 7 member 5)
- PDHX (pyruvate dehydrogenase complex component X)
- ACBD6 (acyl-CoA binding domain containing 6)

Gene set: FUBP3
far upstream element (FUSE) binding protein 3.  (NCBI Entrez Gene Database, 8939)
